Organism: Homo sapiens
Source: Enrichr library LINCS L1000 Chem Pert
Set type: genes differentially expressed after treatment with a drug or compound
Resource: https://clue.io/

Up-regulated or higher (57):
- KRTAP9-9 (keratin associated protein 9-9)
- KDM4C (lysine demethylase 4C)
- C6orf62 (chromosome 6 open reading frame 62)
- ARID4B (AT-rich interaction domain 4B)
- PKLR (pyruvate kinase L/R)
- IL16 (interleukin 16)
- ORC1 (origin recognition complex subunit 1)
- IGF1R (insulin like growth factor 1 receptor)
- NOTCH1 (notch receptor 1)
- ATP6V0A1 (ATPase H+ transporting V0 subunit a1)
- AASS (aminoadipate-semialdehyde synthase)
- ADH5 (alcohol dehydrogenase 5 (class III), chi polypeptide)
- IL15 (interleukin 15)
- ITPR1 (inositol 1,4,5-trisphosphate receptor type 1)
- PRPF4 (pre-mRNA splicing tri-snRNP complex factor PRPF4)
- LHCGR (luteinizing hormone/choriogonadotropin receptor)
- NTRK2 (neurotrophic receptor tyrosine kinase 2)
- INVS (inversin)
- RNF34 (ring finger protein 34)
- ECEL1 (endothelin converting enzyme like 1)
- TICAM1 (TIR domain containing adaptor molecule 1)
- DSG2 (desmoglein 2)
- BHMT2 (betaine--homocysteine S-methyltransferase 2)
- NBR1 (NBR1 autophagy cargo receptor)
- KSR1 (kinase suppressor of ras 1)
- AKR1C3 (aldo-keto reductase family 1 member C3)
- NPHP4 (nephrocystin 4)
- RPA1 (replication protein A1)
- ATP6V0E1 (ATPase H+ transporting V0 subunit e1)
- DNAI2 (dynein axonemal intermediate chain 2)
- COG7 (component of oligomeric golgi complex 7)
- MAP2K2 (mitogen-activated protein kinase kinase 2)
- REEP5 (receptor accessory protein 5)
- WSB2 (WD repeat and SOCS box containing 2)
- ASB4 (ankyrin repeat and SOCS box containing 4)
- EPS8L2 (EPS8 signaling adaptor L2)
- IPO9 (importin 9)
- WNT7A (Wnt family member 7A)
- MT1G (metallothionein 1G)
- KRIT1 (KRIT1 ankyrin repeat containing)
- MEIS3P1 (Meis homeobox 3 pseudogene 1)
- DPT (dermatopontin)
- RREB1 (ras responsive element binding protein 1)
- REEP4 (receptor accessory protein 4)
- ATG9A (autophagy related 9A)
- NOS2 (nitric oxide synthase 2)
- ZNHIT3 (zinc finger HIT-type containing 3)
- POLE2 (DNA polymerase epsilon 2, accessory subunit)
- USP15 (ubiquitin specific peptidase 15)
- CREB3L1 (cAMP responsive element binding protein 3 like 1)
- ADRA1A (adrenoceptor alpha 1A)
- CDH3 (cadherin 3)
- NAXD (NAD(P)HX dehydratase)
- PHKA1 (phosphorylase kinase regulatory subunit alpha 1)
- CDK10 (cyclin dependent kinase 10)
- SLC27A3 (solute carrier family 27 member 3)
- ARPC2 (actin related protein 2/3 complex subunit 2)

Down-regulated or lower (12):
- DKC1 (dyskerin pseudouridine synthase 1)
- OTOF (otoferlin)
- ARL4C (ARF like GTPase 4C)
- PRCP (prolylcarboxypeptidase)
- C11orf71 (chromosome 11 open reading frame 71)
- GINS1 (GINS complex subunit 1)
- C1orf56 (chromosome 1 open reading frame 56)
- CD36 (CD36 molecule (CD36 blood group))
- KIF5C (kinesin family member 5C)
- GM2A (ganglioside GM2 activator)
- GATA3 (GATA binding protein 3)
- GNAT1 (G protein subunit alpha transducin 1)

Set: CPC006 SW620 6H-BRD-K90999434-10.0
